Organism: Homo sapiens
Source: Enrichr library LINCS L1000 Chem Pert Consensus Sigs
Set type: genes differentially expressed after treatment with a drug or compound
Resource: https://maayanlab.cloud/sigcom-lincs/#/Download

Up-regulated or higher (236):
CST6, AGR2, SLC30A9, NKX2-1, NUPR1, GULP1, GPX7, MMP14, DHRS7, BMP4, RAB25, HSD17B2, CPT1A, TTC39A, PID1, PIEZO2, HDDC2, TTC19, CRIP1, PYROXD1, PECR, NOTCH3, ZBED5, ITGBL1, WIF1,
CD63, LXN, ARHGAP44, ASNS, TRIB3, AHCYL2, TIMM9, PSMA6, ARMCX2, ACAA2, SPINK1, GPR171, CYTIP, RELN, ADGRF5, CHAC1, XPOT, ARHGAP5, XYLT1, FKBP10, TSC22D3, PCK2, ETV1, SLC7A1, LPL,
TRIM2, COL11A1, S100A6, EPCAM, TMEM258, PDIA3, KIF14, SIRT3, BTG1, SPINT2, RUFY3, PAPSS2, FLG, AP2B1, CEBPB, RASGRP1, CEBPG, GADD45B, MZT2A, AHNAK, ATP8A1, FGFR2, RBM26, GPRC5A, MLPH,
C4BPA, METTL9, TNS3, PPP2R5E, ARNT2, NUDT9, BCAR3, ARG2, DDIT3, SLAMF7, SH3YL1, TYRP1, SHMT2, NFATC3, MDFIC, SCYL3, ST6GALNAC2, PDGFRA, PON3, RBBP8, SYT17, CRABP1, ARL4A, PSAT1, NXN,
FKBP11, QPCT, EIF4EBP1, PRR15L, TLK1, TM4SF4, TSPAN13, RTRAF, ADAP1, ANXA3, FOXD1, INHBB, GABPB1, PSMA1, XBP1, SIAH1, ADAR, ANXA1, IL1R2, MGLL, CHFR, CHMP4A, STC2, RBM47, TPBG,
POSTN, LAMP5, LGALS3, SEH1L, PIP5K1B, NOTCH2NLA, ACTA2, CDCA4, MYO1B, GOLGA8A, SLC6A14, VTI1B, RSL24D1, ATF4, EIF5, RAD23B, DDIT4, ABCG1, RDX, CXCL14, TCF4, CCL19, EDNRB, CFLAR, RRP12,
TRAPPC3, GCNT3, PPARG, PHGDH, P2RY14, LPCAT1, PROM1, FCN3, MCTP1, ESR1, HERPUD1, CEBPZ, MT1M, TAF9, LDB2, BANK1, RHOF, ZNF84, RAB38, ZNF586, IFI27, MT1F, MTHFD2, STK39, MET,
TPD52, CHST2, CADM1, CIAPIN1, HINT1, VPS28, SEL1L, ARHGEF2, SLC3A2, COL2A1, SFTPC, DNAJA3, FLT1, ZBTB38, PTCH1, APBB2, CEACAM6, SLPI, ASPH, PSMG2, S100P, ATP6V1D, AZI2, PBX1, SLC1A4,
SFTPB, FGF2, MT1E, SLC1A1, MICAL2, CTSH, ADAM12, IL1R1, UPP1, MRPS16, TMC5, HDGF, TMEM204, HAL, SETD5, RUNX1, SHC1, SNX10, RAB22A, CCL18, RPS6KA2, CHEK1, ETS1, ASPN, CEMIP,
HAPLN1, SFTPD, TEK, ATP9A, SFTPA2, HEY1, DUSP12, TAGLN, EIF2S2, ALDH2, DMTF1

Down-regulated or lower (247):
ABCC5, ABCD1, ABCG2, ACE2, ACKR3, ACTB, ACTG2, ADAMTS1, AEBP1, AGT, AHDC1, AK1, ALDH4A1, ALDOC, ALOX5AP, ANPEP, APOA1, APOD, AQP1, AQP3, AREG, ARHGAP6, ARHGDIB, ATP6V0E2, BAD,
BAG3, BBOX1, BPHL, C3, CALR, CASP10, CBX7, CCL20, CCL5, CCNG1, CD14, CD37, CD9, CD99, CENPE, CETN2, CFB, CFD, CHGB, CKB, CLCA2, CLIC4, CLIP3, CLU, CNN1,
COL4A5, COL4A6, COL6A2, CPE, CSRP1, CTPS1, CX3CR1, CXCL10, CXCL11, DAPK1, DDX3Y, DES, DGKZ, DHRS2, DIPK1A, DNAJC6, DNM1L, DPYSL3, DUSP2, E2F2, ENAH, ENO2, EPN2, EPPK1, FAM117A,
FAM171A1, FCER1G, FCGBP, FGFR3, FHL1, FLNA, FMO1, FN1, FZD7, GALNT2, GALNT7, GAS1, GATM, GCH1, GDI1, GLUD1, GNAI2, HDAC1, HERC5, HMGB1, HMGCS1, HOXC6, HS3ST1, HSPA2, HSPA6,
HSPB8, IFI6, IFIT3, IGFBP2, IGFBP5, IL2RG, IL32, ISYNA1, ITGA5, ITGB2, JMJD6, KCNMB1, KDM3A, KDM5D, KIF1B, KIF5C, KLHL21, KLK11, KRT13, KRT15, L1CAM, LAPTM5, LDB3, LGALS3BP, LGALS9,
LSP1, MAB21L1, MAB21L2, MAFB, MAGEA12, MAGEA3, MAGEA6, MAL, MAN1C1, MAOB, MAP7, MARCKSL1, MATN2, MEIS1, MEIS2, METAP1, MICB, MMP1, MS4A6A, MTUS1, MX2, MYBL1, MYT1L, NCALD, NKX3-1,
NPRL2, NSDHL, OAT, ODC1, OTULINL, PAN2, PANX1, PCNA, PCOLCE2, PCSK1, PDLIM3, PDLIM4, PDZK1IP1, PHLDA2, PIK3CD, PITX1, PKM, PLA2G2A, PLEKHB1, PLN, PMP22, PNMA2, PNP, PRKACB, PRKAR2B,
PRTN3, PRUNE2, PTGER4, PTPRA, PTPRO, PYGM, RAMP1, RBM38, RBPMS, REG3A, ROGDI, RPS4Y1, RRS1, RSAD2, RSRP1, RUNX3, S100A8, SCG2, SCML1, SCPEP1, SERPINA3, SERPINB2, SERPINE2, SESN1, SFRP1,
SH2B3, SH3TC1, SLC12A2, SLC22A4, SLC25A4, SLC27A3, SLC2A5, SLC5A6, SLC6A8, SMTN, SORBS1, SPRED2, SPRR3, STAP2, STC1, SUPV3L1, SVIL, SYNDIG1, SYNM, TAPBPL, TARDBP, TCIRG1, TDRD7, TFF1, TGFB1,
TGFBR3, TKTL1, TM7SF3, TMEM14A, TMEM158, TMEM255A, TMOD1, TNC, TNFRSF21, TNFSF10, TOB1, TRIB2, TRPM2, TUBB2A, TUBB2B, WLS, WT1, YBX1, ZC3H13, ZNF185, ZNF91, ZYX

Set: BIX-02188
